CPC006 NCIH2073 6H-l-690,330-10.0
Homo sapiens, Enrichr library LINCS L1000 Chem Pert

Set type: genes differentially expressed after treatment with a drug or compound
Resource: https://clue.io/

Up-regulated or higher (80):
GLP2R, C11orf71, ADH5, LPGAT1, BCL6, FPGS, FOXJ3, BTBD2, ATIC, LAP3, ASB4, BABAM2, ADRB3, ITGB4, FRZB, CCNB2, LGI1, NTRK2, BCAN, CYP1A2, ILK, FLT1, ARHGEF2, ABHD2, CENPE,
FLNA, PCGF2, ZNF586, HS3ST3A1, ME2, FAM53B, CASP6, INTS3, EPS15, CACNG4, HNRNPH2, CACNG5, IL16, ACOT9, CCDC59, CRISP1, BBX, ARFIP1, KRT19P2, APBB1, CXCR3, AMDHD2, ARID5B, CDC14A, ALDOB,
RAB27A, ADRA2A, ATF4, PTGDR, HNF1A, SORBS3, DCAF6, APBA1, CDC23, GPER1, BTF3P11, ITPR1, ANP32A, DBP, CENPS, DYRK1B, ADRA2B, TRIM13, DDB2, DUSP14, HDGFL3, BUB1, DNAJC6, ATF7IP, AHNAK,
PRCP, AGPAT5, APOBEC3A, CHRNG, SLC5A6

Down-regulated or lower (73):
- LDLRAP1 (low density lipoprotein receptor adaptor protein 1)
- API5 (apoptosis inhibitor 5)
- CDHR1 (cadherin related family member 1)
- CD164 (CD164 molecule)
- ATN1 (atrophin 1)
- ABCA5 (ATP binding cassette subfamily A member 5)
- IMPDH1 (inosine monophosphate dehydrogenase 1)
- MAPRE3 (microtubule associated protein RP/EB family member 3)
- ADAM11 (ADAM metallopeptidase domain 11)
- ZWILCH (zwilch kinetochore protein)
- RAC2 (Rac family small GTPase 2)
- ULK2 (unc-51 like autophagy activating kinase 2)
- SMC1A (structural maintenance of chromosomes 1A)
- HNRNPAB (heterogeneous nuclear ribonucleoprotein A/B)
- AGPAT3 (1-acylglycerol-3-phosphate O-acyltransferase 3)
- ASS1 (argininosuccinate synthase 1)
- CLDN7 (claudin 7)
- KCNK5 (potassium two pore domain channel subfamily K member 5)
- JAG1 (jagged canonical Notch ligand 1)
- ARHGAP35 (Rho GTPase activating protein 35)
- HSPA13 (heat shock protein family A (Hsp70) member 13)
- CEP76 (centrosomal protein 76)
- ERLIN1 (ER lipid raft associated 1)
- LHX1 (LIM homeobox 1)
- BHLHE40 (basic helix-loop-helix family member e40)
- NR3C1 (nuclear receptor subfamily 3 group C member 1)
- APOC4 (apolipoprotein C4)
- ANK1 (ankyrin 1)
- GOLGA2 (golgin A2)
- ZNF821 (zinc finger protein 821)
- GYS1 (glycogen synthase 1)
- ALDOB (aldolase, fructose-bisphosphate B)
- AKR1B1 (aldo-keto reductase family 1 member B)
- HTR3A (5-hydroxytryptamine receptor 3A)
- CPOX (coproporphyrinogen oxidase)
- LRTM1 (leucine rich repeat transmembrane protein 1)
- ANKRD36BP2 (ankyrin repeat domain 36B pseudogene 2)
- IGFALS (insulin like growth factor binding protein acid labile subunit)
- FDFT1 (farnesyl-diphosphate farnesyltransferase 1)
- ABCA4 (ATP binding cassette subfamily A member 4)
- MYBL2 (MYB proto-oncogene like 2)
- CLCNKB (chloride voltage-gated channel Kb)
- AQP1 (aquaporin 1 (Colton blood group))
- NRG1 (neuregulin 1)
- HTR2C (5-hydroxytryptamine receptor 2C)
- GPRASP3 (G protein-coupled receptor associated sorting protein family member 3)
- KPNA6 (karyopherin subunit alpha 6)
- FTSJ1 (FtsJ RNA 2'-O-methyltransferase 1)
- FAM149A (family with sequence similarity 149 member A)
- SH3BP5 (SH3 domain binding protein 5)
- SERPINA6 (serpin family A member 6)
- LYST (lysosomal trafficking regulator)
- CARMIL1 (capping protein regulator and myosin 1 linker 1)
- LHCGR (luteinizing hormone/choriogonadotropin receptor)
- KCNK7 (potassium two pore domain channel subfamily K member 7)
- LAX1 (lymphocyte transmembrane adaptor 1)
- PIK3R4 (phosphoinositide-3-kinase regulatory subunit 4)
- CALY (calcyon neuron specific vesicular protein)
- PTK2B (protein tyrosine kinase 2 beta)
- BBIP1 (BBSome interacting protein 1)
- CD24 (CD24 molecule)
- NPC1 (NPC intracellular cholesterol transporter 1)
- CASKIN2 (CASK interacting protein 2)
- CRB1 (crumbs cell polarity complex component 1)
- EID1 (EP300 interacting inhibitor of differentiation 1)
- CDC40 (cell division cycle 40)
- CLN3 (CLN3 lysosomal/endosomal transmembrane protein, battenin)
- PIGF (phosphatidylinositol glycan anchor biosynthesis class F)
- XBP1 (X-box binding protein 1)
- PGAP4 (post-GPI attachment to proteins GalNAc transferase 4)
- ASGR2 (asialoglycoprotein receptor 2)
- FAM149B1 (family with sequence similarity 149 member B1)
- KCNJ12 (potassium inwardly rectifying channel subfamily J member 12)
